# Filgotinib_A-427

Organism: Homo sapiens
Source: Harmonizome dataset Tahoe Therapeutics Tahoe 100M Perturbation Atlas
Set type: drug perturbation
Association: gene-drug perturbation associations by differential expression of gene following drug perturbation
Measurement: gene expression by RNA-seq

Filgotinib perturbation in A-427 cell line (Tahoe Therapeutics)

Increased expression (100):
NLGN1, ROBO2, MGAT4C, PDE4D, BCHE, TENM3, HSP90AB1, ERBB4, IMMP2L, SCD, SEMA3A, LRRTM4, TBC1D5, NEBL, CELF2, MED13L, ITGB1, ERRFI1, HNRNPA2B1, MDM2, VCL, EIF4B, MACF1, SMYD3, CRISPLD1,
PDGFC, AKT3, NHSL1, HSP90AA1, SPATS2, WWOX, RRM2, ZNF292, EPHA6, LMO7, MMP12, RAD51B, ANKS1B, SEMA3C, SYNCRIP, AGAP1, ANKRD12, ANXA1, PRELID2, TAS2R14, AXIN2, EHBP1, ALDH1A1, RERE, DPYD,
ZMYM2, AHNAK, CCSER1, MTAP, EXOC6B, IL6ST, SRSF1, EXOC4, MBNL1, UBR4, XPO1, THSD7A, ADGRG6, DTNA, MSH6, EGLN1, FSTL5, ERC1, TNFRSF10B, TPM3, HELB, ITGBL1, DYNC1H1, MECOM, AKAP13,
TRA2B, KCNQ5, TMEM106B, HSPD1, YEATS2, ENO1, LRBA, GASK1B, SPTBN1, LDHA, SP3, YES1, ZDHHC2, LRMDA, CEP192, EDARADD, TPI1, FGF14, LCLAT1, NFIA, BNIP3L, ARFGEF3, TOP2A, EIF4G1, PGK1

Decreased expression (100):
- AREG (amphiregulin)
- VIM (vimentin)
- TMSB10 (thymosin beta 10)
- FTL (ferritin light chain)
- GAPDH (glyceraldehyde-3-phosphate dehydrogenase)
- EIF1 (eukaryotic translation initiation factor 1)
- RPS12 (ribosomal protein S12)
- RPS8 (ribosomal protein S8)
- RPL23 (ribosomal protein L23)
- PTMA (prothymosin alpha)
- RPS6 (ribosomal protein S6)
- RPS3 (ribosomal protein S3)
- RPL36 (ribosomal protein L36)
- RPL37A (ribosomal protein L37a)
- RPLP2 (ribosomal protein lateral stalk subunit P2)
- RPS19 (ribosomal protein S19)
- SMURF2 (SMAD specific E3 ubiquitin protein ligase 2)
- RPL35A (ribosomal protein L35a)
- RPS23 (ribosomal protein S23)
- TPT1 (tumor protein, translationally-controlled 1)
- RPL26 (ribosomal protein L26)
- RPL19 (ribosomal protein L19)
- RPL34 (ribosomal protein L34)
- BIRC3 (baculoviral IAP repeat containing 3)
- SLC38A2 (solute carrier family 38 member 2)
- RPL31 (ribosomal protein L31)
- RPS29 (ribosomal protein S29)
- RPLP1 (ribosomal protein lateral stalk subunit P1)
- RPS27A (ribosomal protein S27a)
- CNRIP1 (cannabinoid receptor interacting protein 1)
- RPS14 (ribosomal protein S14)
- ACTG1 (actin gamma 1)
- SLC38A1 (solute carrier family 38 member 1)
- RPL37 (ribosomal protein L37)
- RPS25 (ribosomal protein S25)
- RPL28 (ribosomal protein L28)
- RPS27 (ribosomal protein S27)
- RPL12 (ribosomal protein L12)
- NAP1L1 (nucleosome assembly protein 1 like 1)
- MYL12B (myosin light chain 12B)
- RPL8 (ribosomal protein L8)
- RPS13 (ribosomal protein S13)
- RPS2 (ribosomal protein S2)
- RPS16 (ribosomal protein S16)
- HSPB1 (heat shock protein family B (small) member 1)
- TAF1D (TATA-box binding protein associated factor, RNA polymerase I subunit D)
- KLF6 (KLF transcription factor 6)
- TFPI (tissue factor pathway inhibitor)
- PABPC1 (poly(A) binding protein cytoplasmic 1)
- S100A6 (S100 calcium binding protein A6)
- RPS21 (ribosomal protein S21)
- ERBIN (erbb2 interacting protein)
- EDN1 (endothelin 1)
- RPL11 (ribosomal protein L11)
- EGR1 (early growth response 1)
- SQSTM1 (sequestosome 1)
- RPL18 (ribosomal protein L18)
- NFAT5 (nuclear factor of activated T cells 5)
- DHX36 (DEAH-box helicase 36)
- RPS20 (ribosomal protein S20)
- PFN1 (profilin 1)
- SLC7A11 (solute carrier family 7 member 11)
- DDX5 (DEAD-box helicase 5)
- LOC102724023 (glutamine amidotransferase class 1 domain containing 3B)
- TBCA (tubulin folding cofactor A)
- RPL36A (ribosomal protein L36a)
- ZNF804A (zinc finger protein 804A)
- HLA-A (major histocompatibility complex, class I, A)
- NME2 (NME/NM23 nucleoside diphosphate kinase 2)
- RPS10 (ribosomal protein S10)
- RPS11 (ribosomal protein S11)
- OSBPL8 (oxysterol binding protein like 8)
- RPLP0 (ribosomal protein lateral stalk subunit P0)
- ATP5F1E (ATP synthase F1 subunit epsilon)
- SLC2A3 (solute carrier family 2 member 3)
- CSNK1A1 (casein kinase 1 alpha 1)
- HSP90B1 (heat shock protein 90 beta family member 1)
- GNAS (GNAS complex locus)
- RPL35 (ribosomal protein L35)
- MYL12A (myosin light chain 12A)
- RPL9 (ribosomal protein L9)
- IGF2BP2 (insulin like growth factor 2 mRNA binding protein 2)
- RPL32 (ribosomal protein L32)
- YBX1 (Y-box binding protein 1)
- YBX3 (Y-box binding protein 3)
- RPL38 (ribosomal protein L38)
- MRPL51 (mitochondrial ribosomal protein L51)
- SEC62 (SEC62 preprotein translocation factor)
- PHLDA1 (pleckstrin homology like domain family A member 1)
- RAB7A (RAB7A, member RAS oncogene family)
- S100A11 (S100 calcium binding protein A11)
- RPL10A (ribosomal protein L10a)
- TRMT112 (tRNA methyltransferase activator subunit 11-2)
- RBM39 (RNA binding motif protein 39)
- RPL27A (ribosomal protein L27a)
- DUSP6 (dual specificity phosphatase 6)
- RASAL2 (RAS protein activator like 2)
- RPS15 (ribosomal protein S15)
- ATP5F1B (ATP synthase F1 subunit beta)
- ZCCHC7 (zinc finger CCHC-type containing 7)
